# BD-07-IW65_0.01uM

Organism: Homo sapiens
Source: Harmonizome dataset NIBR DRUG-seq U2OS MoA Box Gene Expression Profiles
Set type: drug perturbation
Association: gene-drug perturbation associations by differential expression of gene following drug perturbation
Measurement: gene expression by RNA-seq

Dose=0.01uM (Novartis)

Increased expression (9):
RPS16, GAPDH, VPS4A, DAD1, PPIH, ZNF90, MYL6, TRAP1, SF3B6

Decreased expression (5):
JPT1, RPLP1, PDLIM1, TXNRD2, AP1M2
